Organism: Homo sapiens
Source: BioGRID ORCS
Library: Human CRISPR Library v.1.1 (CRISPRn, knockout, Cas9)
Format: Pool, negative selection
Genes scored: 17995
Analysis: BAGEL
Hit criterion: Score.1 (Bayes Factor) > 0.0
Study: Behan FM (2019), PMID 30971826

Hits (1618):
RPL19, RPL17, RPL15, RPL11, RPA3, RGPD6, RBM14, RAN, RACGAP1, PSMD6, PSMB4, PSMA3, PRPF38A, PRPF19, PRELID1, PRAMEF6, PPWD1, PPIL2, PPIA, POLR2K, POLR2G, POLR2B, POLR2A, PHF5A, PHB2,
PHB1, LTO1, NUBP1, NSF, NOP58, SNU13, NARS1, CIAO3, NAA50, NAA38, MCM7, MARS1, MAD2L1, LSM3, LSM2, LONP1, KIF11, INTS9, HSPA9, HMGCS1, H2BC7, GTPBP4, GPN2, GGPS1, FAM86B1,
ERVW-1, ERH, EIF4E, EEF2, DTL, CSE1L, INTS11, COPS2, CDK1, CDC27, BCL2L2-PABPN1, BANF1, AURKB, ATP6V0C, ANAPC10, ALG1, ALDOA, ACTL6A, ABCE1, YARS1, XPO1, XAB2, WDR33, UBL5, UBA52,
POLR1F, TRMT112, TOP2A, THOC2, SRP54, SNRPG, SNRPE, SNRPD1, SNRPA1, SMU1, SF3B5, SF3B6, SBDS, SARS1, RUVBL2, RPSA, RPS8, RPS7, RPS3, RPS28, RPS20, RPS19, RPS18, RPS15A, RPS15,
RPS14, RPS12, RPS11, RPLP1, RPL5, RPL38, RPL37A, RPL32, RPL31, RPL30, GPN1, EIF4A3, ATP6V1A, ATP6V0D1, RPL3, POLD1, ZNF705D, CENPM, POLR2F, RPF2, GINS2, PGD, KIF23, CLP1, PSMA6,
COPB2, LCE1E, NUTF2, DDX54, YJU2, TSLIG1, SF1, VPS28, HNRNPL, LSM7, DHDDS, RPL18A, AARS1, CCT3, RRM1, RPL23, PAFAH1B1, PLK1, GINS4, MDN1, TONSL, PUF60, SF3A3, DDX56, CTDP1,
SRP19, BIRC5, MED31, LSM5, SEC61A1, KRTAP5-10, DARS1, UPF2, SNRPB2, GTF3C1, RPL6, YBX1, UXT, TUBA1B, ANAPC1, SRSF3, RPL36, TCP1, ATP6V1C1, MED20, CPSF3, PSMA5, SNRPD3, CDC37, RPS21,
POLR2C, ATP6V1B2, VCP, DBR1, RPL7L1, MED14, QARS1, RPL10A, NCBP2, TRAPPC8, EEF1A1, CIAPIN1, POLR3A, SF3B3, POLR3B, UFD1, CKAP5, ORC6, DAD1, ARL2, GINS1, GSPT1, CRNKL1, CDC16, POP1,
U2AF1, METTL16, ARIH1, MED6, CCNK, SRSF2, SEM1, PRAMEF5, SPC24, RRN3, VARS1, SRSF1, EIF6, NUF2, MTREX, CCT8, XRCC6, CDT1, CDK9, POLR2D, PRC1, MFAP1, GUK1, SART3, INCENP,
EIF3I, BUB3, ACTR10, RPL13, TOP3A, PSMC3, PCNA, EIF2S3, PSMA2, SOD1, PSMB6, EIF3D, ILF3, ENY2, LARS1, PRPF31, DKC1, POP5, NUP85, SNUPN, CENPK, KAT8, GTF2B, RPS16, TRNT1,
SACM1L, BRF2, NVL, SS18L2, SNRPF, ESPL1, RBMX, RPA1, RPS23, TICRR, GRB2, ELOB, MCM2, EIF3B, UBE2M, DNM2, MED11, PLGLB2, RPL13A, RPS27A, RBM17, MCM3AP, H2AC14, LSM4, CNOT3,
MAK16, PKMYT1, WDR75, HNRNPK, TBC1D3F, NEDD8, ALG2, PPP4C, PSMA7, GTF2A2, SF3B4, PSMA1, POTEM, PRELID3B, PSMD12, NOP16, NUS1, NCBP1, POLR3H, PSMG4, KIN, CFAP298, H2BC3, LAS1L, RBBP4,
GEMIN5, RACK1, TTC27, BYSL, PCID2, ISCU, CTCF, MED4, RSL24D1, UBE2I, MYH9, POLR2E, DDX47, UBTF, CDC5L, DIAPH3, ACTR2, UPF1, SUPT5H, KPNB1, PRIM1, EIF3A, GTF2E1, COPS8, EIF2B4,
DDX21, CHEK1, PSMB3, PRMT1, MAGOH, NIFK, DYNC1I2, NCAPG2, RFC5, HEATR1, CHAF1B, TARS1, CHMP6, PAM16, PSMC6, PCBP2, ANAPC4, PRPF8, DDB1, RBX1, PRPF4, EIF3CL, SRBD1, RPL8, RPL22,
SPC25, RSL1D1, RPS5, CDC23, CENPW, HJURP, RPL26, FBXO5, WDR43, DTYMK, MAT2A, ECD, SNRNP25, WDHD1, RAD51, COPB1, EMC7, WEE1, TXNL4B, RPL27A, ORC4, TBCB, RTF2, SRSF7, GTF2E2,
MYC, PDCD7, TAF1C, TERF1, SMC4, RRP9, CARS1, PFDN6, RANGAP1, MZT1, UTP6, COPS6, MCM6, TP53RK, PSMB5, COPS5, CDC20, SLU7, SKP1, CCT4, PTPN11, SIN3A, TUBGCP4, VIRMA, AQR,
MCM5, TOMM22, SSU72, PYROXD1, COXFA4, CCT6A, PKM, EIF2B2, H2BC15, SUPT4H1, ZBTB35, NPLOC4, DUT, TBCD, RPS4X, IDH3A, PSMD2, PHAX, CHMP2A, NUP93, MRPL34, PSMA4, INTS4, SMC3, NAT10,
PELO, FDX2, HAUS3, PPA1, EPRS1, CENPE, SUPT16H, PRPF40A, CINP, NUP155, LYRM4, IGBP1, RABGGTB, NHLRC2, RPL7, EIF1AD, EIF3F, EIF1AX, MED21, PFN1, NOL9, CDC7, NUDT21, TSR2, RFC2,
DHX37, KARS1, IFITM3, GARS1, SDE2, SDAD1, PRPF38B, ELAC2, RPP38, DDOST, FARSB, RPL21, PLK4, NOL10, VCY, NPIPA5, GTF3C5, XRCC5, CRCP, SF3B1, VDAC1, CDC45, RPAP1, SAP30BP, TNPO3,
TUT1, GNL3, CWC22, HAUS1, NOP56, LSG1, SNRNP200, CAPZB, COPZ1, ERCC3, WDR1, COPA, POLR1B, CDK11A, SAE1, GEMIN4, FCF1, TAF1B, WDR18, HYPK, RRP12, DHX15, RBBP5, LTV1, TRAPPC2,
ARMC7, USP5, PNO1, ELL, TIMM9, UTP20, XRN2, UBA1, TOP1, NSA2, EFTUD2, RAMAC, POLR3K, ZPR1, DDX18, RFC4, AAMP, GEMIN7, TXNL4A, COPE, RPL18, RPL34, DNAAF10, BUD23, DDX49,
CDC123, RPS2, AK6, PSMB7, RRP1, TAF6, NAA15, URI1, RPS9, EIF2B3, DDX20, CCT2, SPOUT1, USP17L5, HAUS4, SPDL1, RPL36A, PSMD4, BET1, EXOSC6, PDCD11, INTS8, COPG1, CPSF2, PFDN2,
ZWINT, PPP1CB, POLR1C, PWP2, INTS7, TRMT5, KRR1, NUP43, POLR2H, RPS24, H2BC9, STX18, ELOC, PSMB2, TANGO6, BCAS2, YRDC, CCNA2, GEMIN6, VPS4A, TTK, UROD, PGGT1B, THOC1, DONSON,
CUL3, CENPN, FARSA, DDX10, ATR, PSMD14, CHERP, FAM32A, POLR3F, PAK1IP1, FKBP1A, NCAPH2, SKIC8, THG1L, ANKLE2, IMP3, CCNH, VPS25, NOB1, CLNS1A, ZCCHC9, GMPPB, EXOSC9, SF3A2, GEMIN8,
RPP14, OGT, WDR70, SEC13, SNRNP70, WDR12, EXOSC7, RNF20, RIOK1, PES1, PREB, RPP21, SYMPK, POLR3E, ANAPC2, GRWD1, GPX4, LIN52, MED27, TOPBP1, RPL14, LETM1, MED28, EIF2S1, SNW1,
ALYREF, EIF2S2, NAPA, RPL4, LCE2A, EIF2B5, PSMG3, NHP2, ATP6V1E1, WDR77, POLD3, PNPT1, SNRPD2, NUP133, DCTN6, RUVBL1, NUP205, WARS1, WDR46, RBBP6, DPH3, CDC42, EIF3J, INTS2, MTBP,
INTS3, PDRG1, EFL1, SRP68, MED17, CDK7, TRAPPC3, ILF2, TOE1, DIMT1, POLR3C, TINF2, SLC35B1, SUPT6H, POLR2L, SNAPC2, GGTLC2, TFDP1, SPCS3, POLR2I, RPS13, RCL1, SNAPC3, ELP1, TMA7,
ATXN10, DDX39B, NUP160, NCAPG, RMP64, USP39, NRF1, CENPA, SNF8, DDX27, SDHC, RRM2, TARDBP, USPL1, WDR3, RPL35A, POLR1A, FIP1L1, POLA1, POLA2, NAA20, GTF2F1, RAD51C, NOP14, SMC1A,
SSRP1, ARPP19, EXOSC2, RIOK2, SMG6, ATP6V1D, GRPEL1, WDR82, POLE2, ZNF407, GPS1, ELP6, ATP6AP2, TELO2, H2BC4, EIF1, THOC3, CSNK2B, NUFIP1, RNGTT, ALG1L1P, MED29, BOP1, NMD3, RHOQ,
KRTAP4-11, CMPK1, WDR74, PPP2R1A, CENPC, ETF1, BCCIP, MRPS18A, TAF1A, KRTAP9-4, UTP15, TUBGCP3, COPS4, MEPCE, EXOSC4, SMC6, PRR13, NUCLEOLIN, CIAO2B, EXOSC3, ABCB7, STX4, CDC73, SMG5, USP10,
XRN1, DYNC1H1, NEDD1, NUP35, TAF1D, RPL27, MPHOSPH10, NACA, MRPL45, MED30, TAMM41, BUB1, CDIPT, GTF3C2, ATP6V1G1, MMS22L, POP7, RINT1, GNL2, THOC7, MTOR, TRAPPC11, NSL1, PIK3C3, SNAPC5,
RHEB, DSN1, CHORDC1, RPL12, ENO1, TRAPPC5, KCMF1, YKT6, COX20, TTC4, U2AF2, PLRG1, NOC2L, DHX16, MCM4, CENPT, POP4, OLA1, SRP9, TIMM13, PPP1R12A, CPSF6, TPI1, DPAGT1, SUPV3L1,
TSG101, DUXA, CSNK1A1, AFG2B, LCE2B, RCC1, NUBP2, RNF113A, PMF1, PPIL4, NOL12, DR1, UTP11, TCOF1, EFR3A, ZRSR2, ALG11, H2AC15, WDR73, XPOT, ITGB1, TRIAP1, RPF1, RPE, EIF3E,
TOMM20, RAE1, CCDC59, SAP18, DHX8, PAF1, PGAM1, EWSR1, EEF1G, TIMM10, OSGEP, UTP25, RRS1, NCAPD3, CFL1, IMP4, PSMD11, NUDC, CCT7, AFG3L2, UBE2V1, BRF1, SRF, ELP3, TTI2,
RFC3, PPIL1, COX17, TUBA1C, RPS6, RNF103-CHMP3, KRTAP5-6, KRTAP5-11, H2BC13, ECT2, SNRPB, CDC6, GPKOW, RRP7A, PNISR, H3C13, RTCB, SLC25A3, ARHGEF7, ORC5, RPA2, POMP, H2AC16, TUBB, SRPRB,
TRRAP, CHMP7, KANSL2, THOC5, BCLAF1, DDX41, RAD17, FNTA, DHX38, PSMD1, RNPS1, FBXW11, SNRNP27, ATP6V1H, RBM19, LDHA, SSB, POLE, GTF2H4, TIMELESS, RPTOR, SKA3, CIAO1, BRIX1, RBBP8,
AKIRIN2, PNN, DHX9, EMC3, DSCR4, PTPN23, AHCTF1, NSMCE4A, MRPL36, SEH1L, U2SURP, RPLP0, POLD2, TPRKB, CLTC, UBB, EIF3C, GTF3C3, RPL35, NELFE, HCFC1, HAUS6, AFG2A, ATP1A1, PCBP1,
ATP6V0B, TUBG1, NOPCHAP1, CHMP3, ORC3, ESF1, SMG1, UTP18, SLC7A6OS, DDX59, ISG20L2, SF3A1, NLE1, URB1, CUL1, NCAPH, URM1, HNRNPC, NUP214, HSBP1, NOL6, EXOSC8, CTR9, PPIE, DHPS,
RMI1, ATP2A2, RPS10, OPA1, DDA1, SRRT, TMEM183A, AIRIM, ACTR6, YAE1, APIP, RBM25, HTATSF1, RPS29, PRAMEF22, NKAP, TUBGCP2, PTMS, RRAGA, DCTN2, PMF1-BGLAP, SHQ1, EMC2, TSR1, SAMM50,
PSMD3, ACTR3, CCT5, KIF4A, SENP6, WDR36, LCE1F, ELP5, MASTL, DDX52, NOM1, ICE1, CHAF1A, ZNG1A, ERCC2, CDC26, SNAPC1, MRPL10, GYPE, TIPRL, TBCA, NDUFC2-KCTD14, RABGGTA, WBP11, PRAC1,
HINFP, LUC7L3, CEBPZ, IFNA21, NGDN, TPR, BMS1, MYBBP1A, RPL23A, ABCF1, NOL7, PRKACA, TIMM44, PRPF18, TOMM40, H2BC11, CDCA5, SMC5, RNMT, PISD, ABHD17A, SLBP, VHL, CDCA8, NOP10,
CRIPTO, HMGA1, CHCHD4, ALG13, SMC2, GMPS, SKA1, SPRTN, UBE2S, MTRF1L, ARCN1, NDOR1, EIF5A, DIS3, DEXI, VMA22, GABPA, SPCS2, BARD1, INTS1, BCAP31, ALG14, PSMD13, EEF1B2, SRCAP,
AURKA, EIF4A1, ATP6V1F, NSMCE3, NELFB, NELFCD, MVK, FSAF1, SOCS5, PPP2CA, DPY30, MRPL4, MAD2L2, SYF2, DNAJA3, AATF, ASH2L, UBA3, KNL1, URB2, SUGP1, TMA16, MMS19, TRAPPC1, PRPF6,
DAP3, AK4, SMS, RMP24, ADAR, TXN, POLR1H, PABPN1, MRPS21, PSMD7, MRTO4, ESS2, ELP4, ATP6AP1, UBE2L3, 729574, COX7C, RAP1B, POM121C, YWHAE, NRDE2, SNRNP40, RPAP2, EXOSC5, TEX10,
EXOC3, CCNB1, PSMB1, GCSH, NOLC1, GTF2H1, ZNF285, PPP1R11, CHCHD3, ANAPC5, RBM48, DENR, RBMX2, SGO1, RPL28, SLC9B1, ELP2, TIPARP, RAC1, GBF1, ZMAT2, EGFR, SRPRA, GOLT1B, ABT1,
RPS19BP1, SSX4, CRCT1, TBCE, WDR7, GTF3A, NAA10, CACTIN, KRTAP19-6, NAE1, RFWD3, DNTTIP2, WDR5, PRMT5, THAP5, GPN3, UBE2D3, STRADB, POLR1G, BAK1, DHFR2, GTF2H2C, RPLP2, RPP40, MPHOSPH6,
DEFB103B, NIP7, KIF18A, CNTNAP3B, SF3B2, EIF5, LIN9, DNAJC17, NDC80, GINS3, BNIP3, ACTG1, DYNLRB1, ATP5MC1, RTF1, ADH5, NOP53, ATP5PD, UQCRFS1, MOCS3, NPAT, WTAP, HNRNPM, PARL, ARHGAP11A,
BUD31, HMGCLL1, LSM6, HAPSTR1, HIGD2A, PSMC1, MRPL58, TAF8, SON, MRPL23, SRFBP1, KRTAP5-1, VTI1B, GNB1L, FERMT3, MRPS10, PFDN1, LCE2C, SCD, MAX, EAF1, ARL4A, BRAT1, AIFM1, TFB2M,
KRTAP12-4, CDK6, RPL24, SFSWAP, PGAM4, PCYT1A, IPO9, INTS5, STXBP3, ZNG1C, TLK2, EXOC1, SNRNP35, NFYA, NUP98, UBE2NL, ERCC6-PGBD3, SRRM1, CTU1, ATP5MG, TBL3, TUBGCP6, CRLS1, MYL12A, USP7,
HARS1, NDUFAF1, GGTLC1, INTS10, TSEN2, ADSS2, CWC25, IFNL2, TFIP11, POTEJ, ZNF335, DMAP1, RELA, LAMTOR2, VPS4B, POLR1E, HAUS7, SUGT1, H3-4, EGR2, PPP1R7, MRPL41, ANLN, ATP5MC2, TBCC,
DHX36, MRPL44, GNL3L, DDX55, SUCLA2, HEPN1, MRPS14, IGLON5, RRP36, NELFA, ISY1, PPAN, AKTIP, GOLGA6A, MCM3, FAR2, RPAP3, PSMC2, CPSF1, DDX23, GAPDH, HAUS5, H2BC12, LAMTOR3, RFC1,
MRPL28, TRMT11, IST1, H2AC17, VPS37A, CIAO2A, IPO11, TSEN34, USP37, RPP30, BRD4, NDUFB3, MED12, CBX3, RBM42, GFPT1, HMGCR, PTPA, LSM10, AMD1, WDR25, NFYB, ARHGEF38, ORC1, PMPCB,
FRG2C, MRPL18, VPS26A, TUBGCP5, SLC25A5, HGS, PGK1, CTAG1B, MCRS1, H2AC12, IKBKG, UBE2C, RFT1, MRPS5, LSM11, LSM14A, CMTR1, PPP1R8, NRBF2, DSTN, ACO2, RNPC3, RARS1, SASS6, SEC61G,
PTTG1, WDR24, CCDC86, DLD, MRPS18C, RBMXL1, CSTF3, NDUFB9, TCEAL9, ANAPC11, MRPS33, PPP1R2, TTC1, ATP6V0E1, USE1, DAP, LENG8, ZNF830, DDX1, MRPL46, MCPH1, NUP50, MRPL55, HSP90B1, SLC25A33,
OTOP1, TRMT6, PCF11, SLC2A1, PIGY, ADAT3, SFPQ, SLC25A38, ZC3H8, ELOF1, KIF14, TAF1, CAND1, EMC1, OIP5, MRPS34, EIF3M, NRBP1, ZNF85, SART1, RNF168, BRAP, UFC1, PRDM10, RCN2,
H2AJ, MIX23, POLR1D, DDX24, DOHH, STN1, ALG10B, LSM12, GAR1, ATP5PF, PELP1, STRAP, NUP88, ASCC3, LCE2D, DNAJB6, RPN1, NFS1, SMARCB1, AP3S1, DCTN5, RPN2, SMARCE1, CYCS, MTG2,
SKA2, ARF4, CSTF1, ERCC6L, RBM22, SDHD, FKBP9, OGDH, ATP5F1D, KANSL3, PA2G4, GOSR2, EBPL, CCNC, MCM10, IK, AKR1D1, SLC4A7, KRTAP21-1, IQCB1, SRP14, C19orf53, RLIM, NAA25, MRE11,
CCDC90B, TMED10, GTF2F2, UQCRH, H3C14, MYL6, SNRPC, SCFD1, PTMA, CNOT1, EBNA1BP2, RBM28, GEMIN2, HNRNPA3, PIK3R4, NPM1, EXOC4, IARS2, MRPL17, NFYC, DDX46, SOFU1, HSPE1, MRPL37, VMP1,
AKR1B15, MIOS, PKN2, FCGR1BP, NUP62, VBP1, PRPF3, PSMC4, LAMTOR4, SMNDC1, ARMC10, DBF4, METTL14, VMA12, NOP2, RWDD4, KRTAP5-5, LIAS, KCTD10, CEND1, GTF2H3, RFPL2, BUB1B, MRPL57, NBAS,
MRPL51, CNOT7, NPL, CEP55, RGS13, CDK2, ZFAND5, LGALS9C, NT5DC1, MED18, MED10, TTC19, MVD, KIAA1143, SETD1A, LAGE3, TFRC, SKAP2, KRTAP4-2, HYOU1, TUBG2, FAU, ZNF141, REP15, TEAD1,
COX6B1, UQCRB, TTF1, TRAIP, METAP1, NOTCH2NLA, TRAPPC13, CDC40, USP8, CXCL2, LYPLA1, TBL1XR1, SYS1, EIF4G2, MPHOSPH8, EIF1AY, ZNF143, ATP5F1C, LCE1A, WBP1, TAF7, SSX5, KNTC1, BIRC2, SPNS1,
TAF5, HAUS8, FCER1A, SUDS3, CCDC12, HSD17B7, RAD9B, ZNF207, MAP3K7, MIS18A, PRKAG1, EIF5B, YAP1, CAD, SLC39A7, MRPL32, RAB10, CXXC1, METTL15, PERP, PSMG1, ATP5F1A, EIF4E2, RAB1A, GTF2A1,
ZNF212, CMC1, TAF10, GOT2, ACIN1, PABPC1, ARPC4, UGP2, CTPS1, RRAGC, MRPL50, MARS2, TAF2, PPP1R10, WDR55, CTNNBL1, SNRPA, RRP15, H2BC6, ERGIC2, NUP107, VPS35, SREK1IP1, UBE2H, ZNF593,
TIMM50, SERBP1, MYBL2, PPBP, LGALS9, MRPL20, BTAF1, HSP90AA1, COPS3, H2BC8, CDC25B, BANP, H2AC4, VPS72, EXOSC1, KIF20A, INO80, ANTXRL, UQCRC2, PHF10, COQ4, CACYBP, NASP, KRTAP21-3, AK3,
MYLIP, MRPS6, GFM1, PAPOLA, KRT83, AKR7A3, POTEG, DRD5, BOLA3, MRPS35, CHMP5, PNKP, DPCD, RBM8A, TMEM230, EIF5AL1, DHX33, ZMAT5

Screen: Cell-essential genes in HSC-3
Genes with a Scaled Bayesian Factor (BF) greater than 0 were identified as fitness genes (hits) for this cell line in this CRISPR screen. The modified BAGEL analysis computed gene-level BFs by the sgRNAs by averaging them instead of summing them. A 5% FDR threshold was used.
Cells: HSC-3 (Oral Squamous Cell Carcinoma Cell Line)
Setup: Timecourse, 14 Days
Phenotype: cell proliferation
